Organism: Homo sapiens
Source: Enrichr library LINCS L1000 Chem Pert
Set type: genes differentially expressed after treatment with a drug or compound
Resource: https://clue.io/

Up-regulated or higher (28):
- NR0B2 (nuclear receptor subfamily 0 group B member 2)
- CLDN7 (claudin 7)
- KCND3 (potassium voltage-gated channel subfamily D member 3)
- NR0B1 (nuclear receptor subfamily 0 group B member 1)
- AAGAB (alpha and gamma adaptin binding protein)
- ITGA6 (integrin subunit alpha 6)
- ARID5B (AT-rich interaction domain 5B)
- PMPCA (peptidase, mitochondrial processing subunit alpha)
- DTL (denticleless E3 ubiquitin protein ligase adapter)
- MAU2 (MAU2 sister chromatid cohesion factor)
- DIPK2B (divergent protein kinase domain 2B)
- SLC25A16 (solute carrier family 25 member 16)
- DLEC1 (DLEC1 cilia and flagella associated protein)
- KAT7 (lysine acetyltransferase 7)
- ASB4 (ankyrin repeat and SOCS box containing 4)
- DCAF11 (DDB1 and CUL4 associated factor 11)
- WASHC3 (WASH complex subunit 3)
- EMC7 (ER membrane protein complex subunit 7)
- TM4SF1 (transmembrane 4 L six family member 1)
- RAD51C (RAD51 paralog C)
- TANK (TRAF family member associated NFKB activator)
- FBXO24 (F-box protein 24)
- PRY (PTPN13 like Y-linked)
- BAZ2A (bromodomain adjacent to zinc finger domain 2A)
- XBP1 (X-box binding protein 1)
- KHDRBS3 (KH RNA binding domain containing, signal transduction associated 3)
- CAT (catalase)
- MPP3 (MAGUK p55 scaffold protein 3)

Down-regulated or lower (27):
- SPPL2B (signal peptide peptidase like 2B)
- BMAL1 (basic helix-loop-helix ARNT like 1)
- CRYGB (crystallin gamma B)
- SLC30A10 (solute carrier family 30 member 10)
- ATG3 (autophagy related 3)
- OXCT1 (3-oxoacid CoA-transferase 1)
- ADH5 (alcohol dehydrogenase 5 (class III), chi polypeptide)
- CIZ1 (CDKN1A interacting zinc finger protein 1)
- ERAP1 (endoplasmic reticulum aminopeptidase 1)
- TNFRSF21 (TNF receptor superfamily member 21)
- GPATCH3 (G-patch domain containing 3)
- CRYGC (crystallin gamma C)
- NTRK2 (neurotrophic receptor tyrosine kinase 2)
- WDR83OS (WD repeat domain 83 opposite strand)
- DPY19L4 (dpy-19 like 4)
- RNASEH2A (ribonuclease H2 subunit A)
- SQLE (squalene epoxidase)
- GCLC (glutamate-cysteine ligase catalytic subunit)
- BUB1 (BUB1 mitotic checkpoint serine/threonine kinase)
- PLXNA1 (plexin A1)
- CPSF7 (cleavage and polyadenylation specific factor 7)
- SLC29A1 (solute carrier family 29 member 1 (Augustine blood group))
- NQO2 (N-ribosyldihydronicotinamide:quinone dehydrogenase 2)
- PLSCR2 (phospholipid scramblase 2)
- SRGN (serglycin)
- ARFIP1 (ARF interacting protein 1)
- CLTA (clathrin light chain A)

Gene set: CPC008 A375 6H-ncgc00182607-01-10.0
